Gene list: BRD-A25143711_-666_A549_24.0_h_10.0_um
Species: Homo sapiens
Database: Harmonizome dataset LINCS L1000 CMAP Signatures of Differentially Expressed Genes for Small Molecules
Set type: small molecule perturbation
Association: gene-small molecule associations by differential expression of gene following small molecule perturbation
Measurement: gene expression by L1000 assay

Increased expression (73):
RASSF4 FKBP5 PRKCD CDKN1A CPM VSIG4 SGCB GPM6B CD14 PTCH1 PDLIM1 MT1F TSKU ABAT LAMB1 PDCD4 MT1M SERPINE1 TSC22D3 FOLR1 AREG NELL2 ACSL1 STMN2 KLF9
NCOA4 PLOD2 TXNIP P2RY14 CFD SIDT2 KLF6 UCHL1 BBX ZBTB16 ORAI3 NFKBIA DDX17 RGS1 DDIT4 ASS1 F13A1 ADIRF MT1X NEFM AOX1 ZFP36 NPY1R CRIP1 PLAAT3
PDZK1 FOXO3 VCAN MCL1 1060P11.3 HBB PIK3R1 FCGBP WIPI1 DUSP1 VNN1 SLC26A2 GLRX RGS2 PER1 NOL3 CRYAB SYBU RGS5 IFI27 MFAP5 SLC31A2 SLPI

Decreased expression (53):
APP, AURKA, CCL2, CDC25A, CDC25B, CDC6, CEMIP, CHAC1, CIT, CSRP2, CTSZ, DLK1, EZH2, FABP5, FOSL1, FST, FSTL1, GALNT6, GDF15, HMG20B, ID4, IER3, IGFBP3, IGHM, IGLV3-19,
KIF18B, KIF20A, LAMP3, LIG1, LYPD1, MAFF, MMP10, NIBAN1, PLK1, POLE2, PSPH, RAP1GAP, RFC2, S100A7, SCD, SERPINE2, SLC7A11, SOX9, SPAG5, SPRY2, TFF3, TLCD3A, TMEM158, TNFRSF11B, TOP2A,
TPSAB1, TPSB2, WNT5A
